# BRD-A81795050_U 18666A_HA1E_24.0_h_10.0_um

Organism: Homo sapiens
Source: Harmonizome dataset LINCS L1000 CMAP Signatures of Differentially Expressed Genes for Small Molecules
Set type: small molecule perturbation
Association: gene-small molecule associations by differential expression of gene following small molecule perturbation
Measurement: gene expression by L1000 assay

Increased expression (100):
IDI1, BCL11A, DDIT4, ACSL3, MSMO1, ELOVL5, FAM13A, TMEM97, PSD3, CETN2, MICAL2, TMT1A, HSD17B7, EBP, NSDHL, HMGCR, CYP51A1, LSS, ERLIN2, ACAT2, CD46, LDLR, INSIG1, HMOX1, PLA2G4A,
SCD, ERG28, PFKM, GAS6, CCNG2, ETV1, HLA-DOB, ADCY1, CFB, ZNF91, SREBF2, SCNN1A, S100A8, FDFT1, PRR15L, ZBTB18, ALDOC, TSC22D3, SC5D, GLRX, RXRA, HLA-DQA1, RAB38, FABP4, CITED2,
FASN, ANKRD10, TRAPPC6A, DHCR7, NPC2, NEU1, IGL, VEGFA, ISOC1, RNASE6, ALOX15B, SQSTM1, PBXIP1, FDPS, CDK14, HMGCS1, FADS1, IKZF1, CLDN3, CD9, IGFBP2, TXNIP, 1060P11.3, TRDV3, CHST15,
IDH1, FMR1, RCBTB2, PEG10, CYP1B1, NUPR1, GRN, SDC1, MTSS1, APLP2, FTH1, FUCA1, DHCR24, PGD, TNFRSF21, SPP1, TM7SF2, PSAP, FADS2, LPAR6, CLCA2, TBC1D9, SQLE, ELOVL6, TRD

Decreased expression (57):
EGF, TPM4, CCL2, TCN1, EIF5A, RCAN1, BEX1, OXTR, GBP1, MAGEA3, EDN1, IER3, DDX21, RHOBTB3, PMP2, DR1, ACTA2, S100B, TSPAN8, GOLT1B, MSX1, SRPRB, F3, RDX, YTHDF1,
JMJD6, SERPINB1, LSM5, NUDT4, RBP1, LOX, MT1M, LMCD1, MAP2K3, CLTB, FKBP14, NFKBIA, EIF1AX, SYNM, SERPINE1, PLP1, KLF9, HAS2, CRYAB, CXCL8, CDH2, IL1R2, CX3CL1, BAG2, TNC,
CLIC4, MFAP3L, EIF5, FERMT2, CFLAR, SLC7A1, CYBA
